BMPR1A knockdown 96h HCC515
Homo sapiens, Enrichr library L1000 Kinase and GPCR Perturbations

Set type: genes differentially expressed after knockdown, knockout, mutation or overexpression of the named gene
Resource: https://clue.io/

Up-regulated or higher (300):
ABCC6 ABCD2 ACSL6 ADAM18 ADAM22 ADAMTS20 ADARB2 ADM2 ADRB3 AGTR2 AKAP5 AKAP6 AKIRIN2-AS1 ANKRD34C ANKS1B AP3B2 ARHGEF26 ARSD ASTE1 ATF2 ATF7 ATXN7L1 B3GALT1 B3GALT5 BAIAP2L2
BAZ1B BCAP29 BCL2L10 BLTP1 BTN2A1 BUB1B C6orf47 CADPS CAPN11 CBLL1 CCDC144A CCHCR1 CCIN CCL27 CCNT2 CCT8L2 CDK5R2 CDKN2D CDY1 CEP162 CEP250 CFAP410 CFAP68 CHAT CHEK2
CHRNA2 CHRNB1 CMA1 CNGA3 CNTN5 CNTNAP3B COMMD10 CPLX2 CPQ CROCC CRYBA1 CRYBA2 CT62 CTAGE11P CTNNA3 CYLC2 CYP2R1 DDR1-DT DMP1 DMTN DNAH3 DNAJB9 EFNA2 EFR3B EIF4G2
ERAP2 ERC2-IT1 F2RL3 FAM182A FAM182B FAM186A FAM66D FASTKD2 FBXO4 FKBP8 FLJ11292 FLJ21369 FOXB1 FOXE3 FOXL1 FSCN2 GABRB2 GABRB3 GAP43 GATA3 GIPR GJA9 GLRA1 GNG3 GNGT1
GOLGA6A GPR173 GPR19 GPR25 GPR85 GRM1 GRM7 GTPBP10 H3C6 HCRT HHLA2 HLA-DRB6 HNF4G HS3ST3B1 HTR2C HTR4 ICAM1 IFNA10 IFNA16 IFNA7 ITGB1 JAK3 JAKMIP2 JPH2 KCNH6
KCNQ3 KIAA0087 KIAA0408 KIAA1654 KIAA1661 KIR3DX1 KISS1 KNL1 KRT35 KRT9 KRTAP4-7 L3MBTL1 LFNG LILRP2 LIMK1 LINC01711 LINC03124 LOC100128640 LOC100130331 LOC100131298 LOC100506935 LOC100507284 LOC647070 LPAL2 LRRC3
LRRC36 LRRC37BP1 LRTM1 LYRM9 LYZL6 MAGIX MAGT1 MCHR1 MED31 MEF2A MKRN7P MLLT1 MLLT10 MLN MMP27 MORC1 MOS MTMR10 MTMR7 MTMR8 MTNR1B MTRF1L MUSK N4BP2L2-IT2 NEU3
NOP14-AS1 NOX3 NPBWR2 NPHP1 NPY2R NR3C1 NRXN1 NSG2 NSUN7 OCLM OPRD1 OR10H2 OR1E1 OR2B2 OR3A1 OR7A17 PADI3 PCDH11Y PCIF1 PDE11A PDIA2 PDPR PGP PHF14 PHLPP2
PIK3R4 PIWIL2 PLA2G3 PLEKHH3 PLP1 PMS2P4 POU3F4 PPEF2 PPIAL4A PREX2 PRKN PRO2012 PTH PTPRN PURG PWAR5 RAB40AL RARS2 RAVER2 RBM12B-AS1 RBM48 RBM5 RERE RHBDF2 RIMS2
RNF32 RPL5 RPLP2 RUNDC3A RUNX2 SAA3P SARDH SCAND2P SCG3 SCIN SCN7A SENP7 SERGEF SGCB SH3BP2 SH3TC2 SHB SIRPB1 SLC25A30 SLC28A2 SLC35F5 SLC35G2 SLC4A5 SLC66A1 SLC6A11
SLCO1A2 SMG1 SNAP25 SNTG2 SOX30 SPATA6 SPDEF SPICE1 SPN SPO11 SRC SSX3 SSX7 STK11 STXBP5L SYT13 TAP2 TAPT1 TCL1B TECTA TEX12 TIAM1 TMC7 TMEM209 TNNI3K
TP53I11 TRIM31 TRPC3 TRPC5 TSSC4 TTC21B UCN USP2 VIM VPS50 ZBED4 ZNF205-AS1 ZNF222 ZNF254 ZNF287 ZNF355P ZNF391 ZNF440 ZNF471 ZNF492 ZNF493 ZNF518A ZNF771 ZNF787 ZSWIM1

Down-regulated or lower (300):
NDUFA8, ZNF318, KLF12, MYLK3, DHX29, DHX57, CEMP1, MKRN3, OSGIN1, FOXP3, SMARCC1, SAMD14, MMP17, CTNND1, FGF22, CDKL5, ANKMY1, INSRR, ZC3H13, CDK5RAP2, ADRA1B, RMDN3, OR6A2, DCLK2, B9D1,
GLP1R, GTF3C2, ZNF839, ALKBH1, TRAV8-3, RPL7A, BEAN1, YIPF4, EPYC, HMGN2, KCNC3, SKP2, ABO, NUSAP1, SRPK1, CRYGB, DCAF4, C13ORF41, OPA3, GPR137, IGHG1, WDR55, AP5S1, ZNF174, H2AX,
RECQL5, MECR, SHOX, DVL3, WNT8B, QTMAN, MAPRE3, GNL3LP1, TP53BP1, GUCY1A2, RREB1, COL4A1, B4GALT7, PRICKLE3, VPS33B, CCZ1, CORIN, RARS1, ZFYVE26, SUPT7L, MINDY2, TBC1D8B, TRMT5, RPN1, ASAP3,
MED9, PRAMEF12, ATOSB, IKZF4, PLEKHM1, IDE, MAX, PPP2R5A, DAZAP1, FGF21, HDGF, CCR6, NSD1, SARS1, TBC1D13, RBMS2, OR2J2, CHERP, DDX19A, ZNF613, RTF1, PDZD7, RAI14, PCNX4, CD207,
EFCAB6, HOXD9, ABRAXAS2, QPCTL, CNOT6, INO80B, YIPF1, CLOCK, GFER, DRC3, ZWINT, FOXN1, ZBTB7A, GCN1, ZCWPW1, BFSP2, FBXO46, TERF2IP, SART3, TECPR2, BTRC, EXD2, VIPAS39, QRICH1, BAZ2A,
TTC31, SMC2, FAM120A, CACNA1G, HUWE1, PRKAA2, ZNF668, C3orf36, ALOXE3, FGF23, OCEL1, GABARAPL3, RBFA, GPR37L1, CIZ1, CDC23, AIRE, KCNA4, FOXM1, ONECUT2, NCAPH2, RC3H2, SELL, TYMS, ZBTB40,
OR1F1, WDR25, MOGS, SCT, VPS9D1, IGKV1D-8, KANK2, S1PR2, TRBV10-2, RORB, NCKIPSD, DDX49, RDH8, PCBP3, RABIF, TRAPPC14, NR2F6, EHHADH, TMEM184C, PCDHA5, TNFRSF9, ANTXR1, ZSCAN5A, GPR50, ULBP1,
FECH, CPT2, KDM4C, SRSF4, TFAP4, TOP3A, OR7C1, PML, SSRP1, ASF1A, ACTL7B, FAF2, DNAI4, VPS52, ATXN3, GPR32, CDC45, HTR1D, ACKR2, SLC25A17, TMPRSS5, CENPM, GABRG3, POLG, ZNF324B,
IL15RA, NUDT18, ANP32CP, POFUT2, OR7A10, MTOR, STRADA, RRM2, R3HDM1, COL1A1, CCDC40, INE1, TUBGCP2, LPA, YY2, FGF6, ONECUT1, NUP188, RAB3A, CCDC33, H2AP, NOX5, PTK2, CAPN2, DNAJB12,
BTBD7, LOC441601, IGLV6-57, GUCA1B, MC5R, NUP93, EXOSC7, STAM2, PON2, TTLL5, RFC4, CXXC1, PCDHB17P, CNOT9, MAML1, LOC100131532, RPS6, FBXO40, CDC25C, HOXA3, MMP26, DIAPH3, SRRT, CRYBA4, AOC4P,
ADGB, RPLP0, TXNL4A, LCMT2, LOC79999, IQCE, TRAFD1, CCDC28B, ALX3, KCNG2, ISG20L2, ADAMTS13, MTMR1, CFAP46, GPR12, RPS3A, CLEC16A, PHLDB1, POLDIP3, NKX6-1, NUP133, PPP2R5D, SRF, GNAT1, SLC16A8,
RPS10, CACNA1B, MRPL28, TFDP1, SHPK, HCFC1, SLC1A7, NOC2L, KATNB1, ZNF574, CNNM2, DPP3, MEF2D, MED12, TMEM184B, HPS5, PTGES2, H2BC15, ZBTB22, ZNF197, REM1, BMP8B, SRRM1, RAD51, GPR45
